# AZD 6482

Organism: Homo sapiens
Source: Harmonizome dataset DeepCoverMOA Drug Mechanisms of Action
Set type: drug perturbation
Association: gene-small molecule associations by differential expression of gene following small molecule perturbation
Measurement: protein expression by mass spectrometry

High expression (100):
PDCD4 NOVA1 ITGB8 PABIR2 NR4A2 ARID5B CEMIP ABTB1 ERBB3 IRS2 DUSP6 CYP24A1 COQ8A PCMTD2 WNT16 BLOC1S3 TRIB1 RTN2 DAP PLEKHG1 PAIP2 XBP1 TMT1A GRB7 SERPINE1
ZG16B PBXIP1 CYBRD1 MT-ND5 TCF7L2 PDLIM5 SPOP SARDH IRF9 NR1D1 UNG CLDN3 CASTOR2 SCNN1A TCTN2 HMGCR ZNF428 RBL2 LYRM1 F2RL1 HECA ALDH3B1 PTMA ELF1 BTBD8
PPL ZNF446 MAGI1 MT2A SGSM1 AHNAK2 RCN2 DENND3 RAB26 LTBP3 EVPL TRAPPC6A LDHD GRN FZD1 PTMS TFDP2 ITGB4 LINGO1 SEMA3A TFPI ELK3 PARP9 TM7SF2 OPTN
TST DNAH1 DHTKD1 SREBF2 CDKN1B WDR19 NDRG1 TCEAL4 CD109 MFSD6 ZC3H6 ELMO3 GET1 R3HDM2 SYNE2 AKAP12 PRKAA2 APPL2 CYB5B ENPP5 CRAT ABHD3 GSDME DOCK4 GRAMD2B

Low expression (99):
CHAC1, DIPK1B, TTLL4, SLC7A11, SESN2, AEN, CIAO2B, STC2, SLC26A11, SLC7A6, BHLHA15, SLC7A5, SLC6A9, RGN, CDKN3, PSAT1, PLK1, IFRD1, CCNB1, CHST3, PSRC1, MICOS10, F3, SLC1A4, TUBE1,
SLC1A5, CDC20, SLC3A2, SMTN, SETDB2, ZNF805, JUN, TIMM10B, UPP1, ZFP36, CEBPB, SHCBP1, CALCOCO2, PEDS1, GPT2, KMT5A, TNFRSF1A, SYTL3, MYO15A, SQSTM1, BAIAP2, BUB1, QTMAN, RASA3, DLGAP5,
KPNA2, EREG, SLC6A8, SLC7A2, JDP2, UCK2, DES, PRELID3B, GRB10, NOS3, PYROXD1, FOXO3, ASNS, KIF2C, SRXN1, GAS2L3, UBE2S, ADIPOR1, CD320, CENPE, MAGEA2, ZUP1, MID1IP1, VPS37A, PPP1R15B,
KCTD5, GRB2, CLCN5, DUOX1, FDXACB1, TAF11, CPAP, STEAP1, TOP2A, ASB6, AARS1, TRIM16, RCHY1, DCHS1, TAX1BP1, NAT9, VIM, TNFRSF10A, SDC1, FOXJ2, PBK, RPL35A, CHAC2, ZFHX4

Link: https://pubchem.ncbi.nlm.nih.gov/compound/44137675
